BRD-K20152659_DIHOMO-GAMMA-LINOLENIC ACID_A375_24.0_h_10.0_um
Homo sapiens, Harmonizome dataset LINCS L1000 CMAP Signatures of Differentially Expressed Genes for Small Molecules

Set type: small molecule perturbation
Association: gene-small molecule associations by differential expression of gene following small molecule perturbation
Measurement: gene expression by L1000 assay

Increased expression (66):
- 1060P11.3
- AZGP1 (alpha-2-glycoprotein 1, zinc-binding)
- C1orf116 (chromosome 1 open reading frame 116)
- C1QA (complement C1q A chain)
- CA1 (carbonic anhydrase 1)
- CA12 (carbonic anhydrase 12)
- CD27 (CD27 molecule)
- CD38 (CD38 molecule)
- CD40 (CD40 molecule)
- CLDN4 (claudin 4)
- CPE (carboxypeptidase E)
- CRYBG1 (crystallin beta-gamma domain containing 1)
- CSTA (cystatin A)
- CTNND1 (catenin delta 1)
- CXCL10 (C-X-C motif chemokine ligand 10)
- CXCL11 (C-X-C motif chemokine ligand 11)
- CXCL9 (C-X-C motif chemokine ligand 9)
- CXCR4 (C-X-C motif chemokine receptor 4)
- DEGS1 (delta 4-desaturase, sphingolipid 1)
- DIPK1A (divergent protein kinase domain 1A)
- DNAJB6 (DnaJ heat shock protein family (Hsp40) member B6)
- DPP4 (dipeptidyl peptidase 4)
- DSC3 (desmocollin 3)
- DST (dystonin)
- DUOX1 (dual oxidase 1)
- EXT1 (exostosin glycosyltransferase 1)
- FBXL12 (F-box and leucine rich repeat protein 12)
- GJA1 (gap junction protein alpha 1)
- GRB7 (growth factor receptor bound protein 7)
- H2AZ2 (H2A.Z variant histone 2)
- HLA-DQA1 (major histocompatibility complex, class II, DQ alpha 1)
- HPGD (15-hydroxyprostaglandin dehydrogenase)
- IDO1 (indoleamine 2,3-dioxygenase 1)
- IGHM (immunoglobulin heavy constant mu)
- INSM1 (INSM transcriptional repressor 1)
- KCNK3 (potassium two pore domain channel subfamily K member 3)
- KLK2 (kallikrein related peptidase 2)
- KLK3 (kallikrein related peptidase 3)
- KRT6B (keratin 6B)
- LAMP3 (lysosome associated membrane protein 3)
- LCP1 (lymphocyte cytosolic protein 1)
- MAGEA3 (MAGE family member A3)
- MALL (mal, T cell differentiation protein like)
- MEST (mesoderm specific transcript)
- MET (MET proto-oncogene, receptor tyrosine kinase)
- MSMB (microseminoprotein beta)
- NVL (nuclear VCP like)
- PIK3CA (phosphatidylinositol-4,5-bisphosphate 3-kinase catalytic subunit alpha)
- PLA2G4A (phospholipase A2 group IVA)
- PLEK2 (pleckstrin 2)
- PLEKHM1 (pleckstrin homology and RUN domain containing M1)
- RFTN1 (raftlin, lipid raft linker 1)
- RSL1D1 (ribosomal L1 domain containing 1)
- SDC1 (syndecan 1)
- SFTPD (surfactant protein D)
- SHB (SH2 domain containing adaptor protein B)
- TACSTD2 (tumor associated calcium signal transducer 2)
- TFPI2 (tissue factor pathway inhibitor 2)
- TGFA (transforming growth factor alpha)
- TMPRSS2 (transmembrane serine protease 2)
- TRD (T cell receptor delta locus)
- TRDV3 (T cell receptor delta variable 3)
- TUSC3 (tumor suppressor candidate 3)
- VEGFA (vascular endothelial growth factor A)
- ZEB1 (zinc finger E-box binding homeobox 1)
- ZNF274 (zinc finger protein 274)

Decreased expression (55):
- ADD3 (adducin 3)
- AMFR (autocrine motility factor receptor)
- ATP5MJ (ATP synthase membrane subunit j)
- BDH2 (3-hydroxybutyrate dehydrogenase 2)
- CAST (calpastatin)
- CDH2 (cadherin 2)
- CDKN2A (cyclin dependent kinase inhibitor 2A)
- CLU (clusterin)
- COMP (cartilage oligomeric matrix protein)
- COX7A2 (cytochrome c oxidase subunit 7A2)
- CRIP2 (cysteine rich protein 2)
- CXCL8 (C-X-C motif chemokine ligand 8)
- DKK1 (dickkopf Wnt signaling pathway inhibitor 1)
- DNAJC12 (DnaJ heat shock protein family (Hsp40) member C12)
- DYNLRB1 (dynein light chain roadblock-type 1)
- EFHD1 (EF-hand domain family member D1)
- EGR3 (early growth response 3)
- ETNPPL (ethanolamine-phosphate phospho-lyase)
- GAS1 (growth arrest specific 1)
- GATM (glycine amidinotransferase)
- GLDC (glycine decarboxylase)
- GOLT1B (golgi transport 1B)
- GPM6B (glycoprotein M6B)
- GRIA2 (glutamate ionotropic receptor AMPA type subunit 2)
- GSTM3 (glutathione S-transferase mu 3)
- IL6ST (interleukin 6 cytokine family signal transducer)
- LTBP1 (latent transforming growth factor beta binding protein 1)
- LYPD1 (LY6/PLAUR domain containing 1)
- LYPLA1 (lysophospholipase 1)
- LYRM1 (LYR motif containing 1)
- MRPS30 (mitochondrial ribosomal protein S30)
- NR4A2 (nuclear receptor subfamily 4 group A member 2)
- NTS (neurotensin)
- OSBPL1A (oxysterol binding protein like 1A)
- PBLD (phenazine biosynthesis like protein domain containing)
- PGAM1 (phosphoglycerate mutase 1)
- PIK3R1 (phosphoinositide-3-kinase regulatory subunit 1)
- PPIC (peptidylprolyl isomerase C)
- PTX3 (pentraxin 3)
- RAB4A (RAB4A, member RAS oncogene family)
- RCAN1 (regulator of calcineurin 1)
- RPS11 (ribosomal protein S11)
- S100A10 (S100 calcium binding protein A10)
- SCAND1 (SCAN domain containing 1)
- SCRG1 (stimulator of chondrogenesis 1)
- SLC27A2 (solute carrier family 27 member 2)
- SRI (sorcin)
- SRSF7 (serine and arginine rich splicing factor 7)
- STOM (stomatin)
- TFF3 (trefoil factor 3)
- TPBG (trophoblast glycoprotein)
- TRAK2 (trafficking kinesin protein 2)
- TXNDC9 (thioredoxin domain containing 9)
- UGT2B28 (UDP glucuronosyltransferase family 2 member B28)
- YTHDF1 (YTH N6-methyladenosine RNA binding protein F1)
